CRCGN016_MCF10A.TP53.M_24H:M20
Homo sapiens, Harmonizome dataset Carcinogenome Chemical Perturbation Carcinogenicity Signatures

ITE 34.23 um perturbation at 24 h in MCF10A.TP53.M (Carcinogenome)

Set type: small molecule perturbation
Association: gene-small molecule perturbation associations by differential expression of gene following small molecule perturbation
Measurement: gene expression by L1000 assay

Increased expression (12):
AGL, ACAA1, CNRIP1, CXCR4, WIF1, BAX, RRS1, IKBKE, EXOC2, TIPARP, RFWD3, ABL1

Decreased expression (21):
- OXA1L (OXA1L mitochondrial inner membrane insertase)
- TIMM9 (translocase of inner mitochondrial membrane 9)
- BLCAP (BLCAP apoptosis inducing factor)
- IGBP1 (immunoglobulin binding protein 1)
- GADD45B (growth arrest and DNA damage inducible beta)
- CNDP2 (carnosine dipeptidase 2)
- DNAJC4 (DnaJ heat shock protein family (Hsp40) member C4)
- TRAPPC3 (trafficking protein particle complex subunit 3)
- GMPR2 (guanosine monophosphate reductase 2)
- BASP1 (brain abundant membrane attached signal protein 1)
- SOAT2 (sterol O-acyltransferase 2)
- ARID4A (AT-rich interaction domain 4A)
- ATP11B (ATPase phospholipid transporting 11B (putative))
- KDM3A (lysine demethylase 3A)
- PCNA (proliferating cell nuclear antigen)
- TKT (transketolase)
- CSRP1 (cysteine and glycine rich protein 1)
- THG1L (tRNA-histidine guanylyltransferase 1 like)
- NCAPD2 (non-SMC condensin I complex subunit D2)
- AP5M1 (adaptor related protein complex 5 subunit mu 1)
- DGKD (diacylglycerol kinase delta)
